# BRD-K27665173_-666_MCF7_24.0_h_10.0_um

Organism: Homo sapiens
Source: Harmonizome dataset LINCS L1000 CMAP Signatures of Differentially Expressed Genes for Small Molecules
Set type: small molecule perturbation
Association: gene-small molecule associations by differential expression of gene following small molecule perturbation
Measurement: gene expression by L1000 assay

Increased expression (33):
- CDKN1A (cyclin dependent kinase inhibitor 1A)
- BTG1 (BTG anti-proliferation factor 1)
- NTRK2 (neurotrophic receptor tyrosine kinase 2)
- SORBS2 (sorbin and SH3 domain containing 2)
- PHGDH (phosphoglycerate dehydrogenase)
- TGFBI (transforming growth factor beta induced)
- OSBPL10 (oxysterol binding protein like 10)
- SIK1 (salt inducible kinase 1)
- SLC1A4 (solute carrier family 1 member 4)
- CD1E (CD1e molecule)
- DNAJC12 (DnaJ heat shock protein family (Hsp40) member C12)
- GDF15 (growth differentiation factor 15)
- LYZ (lysozyme)
- DDIT4 (DNA damage inducible transcript 4)
- PDZK1IP1 (PDZK1 interacting protein 1)
- KYNU (kynureninase)
- ADM (adrenomedullin)
- VAT1 (vesicle amine transport 1)
- WARS1 (tryptophanyl-tRNA synthetase 1)
- ASNS (asparagine synthetase (glutamine-hydrolyzing))
- PSAP (prosaposin)
- PCK2 (phosphoenolpyruvate carboxykinase 2, mitochondrial)
- IRAG2 (inositol 1,4,5-triphosphate receptor associated 2)
- 1060P11.3
- CHAC1 (ChaC glutathione specific gamma-glutamylcyclotransferase 1)
- PSAT1 (phosphoserine aminotransferase 1)
- SRGN (serglycin)
- SERPINA3 (serpin family A member 3)
- SGK1 (serum/glucocorticoid regulated kinase 1)
- BNIP3 (BCL2 interacting protein 3)
- ACAA1 (acetyl-CoA acyltransferase 1)
- P2RX5 (purinergic receptor P2X 5)
- XPOT (exportin for tRNA)

Decreased expression (19):
CCNA2, SELENOP, PCLAF, TNNT1, GINS2, F2RL1, KIF14, MELK, GINS1, IFI16, CELF2, UBE2C, CDC42, HOPX, PBK, MATN2, PLK1, CD24, DCK
